Organism: Homo sapiens
Source: Enrichr library LINCS L1000 Chem Pert
Set type: genes differentially expressed after treatment with a drug or compound
Resource: https://clue.io/

Up-regulated or higher (71):
- ADRA1A (adrenoceptor alpha 1A)
- ALX3 (ALX homeobox 3)
- AP1S1 (adaptor related protein complex 1 subunit sigma 1)
- APC (APC regulator of Wnt signaling pathway)
- APOE (apolipoprotein E)
- ARHGAP28 (Rho GTPase activating protein 28)
- ATP1B1 (ATPase Na+/K+ transporting subunit beta 1)
- BATF (basic leucine zipper ATF-like transcription factor)
- BEX4 (brain expressed X-linked 4)
- BTF3P11 (basic transcription factor 3 pseudogene 11)
- CA12 (carbonic anhydrase 12)
- CBFA2T2 (CBFA2/RUNX1 partner transcriptional co-repressor 2)
- CDK2 (cyclin dependent kinase 2)
- CHRDL1 (chordin like 1)
- CIZ1 (CDKN1A interacting zinc finger protein 1)
- CLTA (clathrin light chain A)
- CRISP3 (cysteine rich secretory protein 3)
- CRK (CRK proto-oncogene, adaptor protein)
- CYB561 (cytochrome b561)
- DLGAP1 (DLG associated protein 1)
- DLGAP4 (DLG associated protein 4)
- DPF2 (double PHD fingers 2)
- DSG2 (desmoglein 2)
- EP400 (E1A binding protein p400)
- ESYT1 (extended synaptotagmin 1)
- GMNN (geminin DNA replication inhibitor)
- GNB5 (G protein subunit beta 5)
- HNRNPH3 (heterogeneous nuclear ribonucleoprotein H3)
- HSPA13 (heat shock protein family A (Hsp70) member 13)
- HUS1 (HUS1 checkpoint clamp component)
- IDH2 (isocitrate dehydrogenase (NADP(+)) 2)
- IFT122 (intraflagellar transport 122)
- IL16 (interleukin 16)
- INTS9 (integrator complex subunit 9)
- KCNK7 (potassium two pore domain channel subfamily K member 7)
- KCNMA1 (potassium calcium-activated channel subfamily M alpha 1)
- KCNN4 (potassium calcium-activated channel subfamily N member 4)
- KIAA0509
- KLHL26 (kelch like family member 26)
- LDHC (lactate dehydrogenase C)
- LGR5 (leucine rich repeat containing G protein-coupled receptor 5)
- MAPRE3 (microtubule associated protein RP/EB family member 3)
- MEST (mesoderm specific transcript)
- MRPL15 (mitochondrial ribosomal protein L15)
- MSH6 (mutS homolog 6)
- NAXD (NAD(P)HX dehydratase)
- NCAPD2 (non-SMC condensin I complex subunit D2)
- NCR1 (natural cytotoxicity triggering receptor 1)
- NOTCH1 (notch receptor 1)
- NPAS2 (neuronal PAS domain protein 2)
- NPM1 (nucleophosmin 1)
- NR0B1 (nuclear receptor subfamily 0 group B member 1)
- NUBP2 (NUBP iron-sulfur cluster assembly factor 2, cytosolic)
- PLPBP (pyridoxal phosphate binding protein)
- PRDM16 (PR/SET domain 16)
- RENBP (renin binding protein)
- RPL39L (ribosomal protein L39 like)
- SPP1 (secreted phosphoprotein 1)
- TALDO1 (transaldolase 1)
- TANC2 (tetratricopeptide repeat, ankyrin repeat and coiled-coil containing 2)
- TDRD3 (tudor domain containing 3)
- TMED10 (transmembrane p24 trafficking protein 10)
- TRIM13 (tripartite motif containing 13)
- ZNF329 (zinc finger protein 329)
- ZNF783 (zinc finger protein 783)
- ZNF787 (zinc finger protein 787)
- ZNF79 (zinc finger protein 79)
- ZNHIT2 (zinc finger HIT-type containing 2)
- ZNHIT3 (zinc finger HIT-type containing 3)
- ZNHIT6 (zinc finger HIT-type containing 6)
- ZSCAN12 (zinc finger and SCAN domain containing 12)

Down-regulated or lower (25):
CTBS, PPP1R14B, SH3BP5, ARID5B, MELK, ALDH3B1, GBE1, ARHGEF2, ATP5MG, NPC1, KRIT1, ATP9A, H3C11, LYRM1, NRP1, DNPH1, CHST3, DKK3, SPDL1, BRD4, CALM1, CAPN1, HTRA1, BGN, XBP1

Gene set: CPC003 HA1E 24H-cis-(z)-flupenthixol-10.0
